Gene set: BF-19-KU00_0.01uM
Species: Homo sapiens
Database: Harmonizome dataset NIBR DRUG-seq U2OS MoA Box Gene Expression Profiles
Description: Dose=0.01uM, Carmofur, Pyrimidine Antagonists;Thymidylate Synthase Inhibitors targeting TYMS (Novartis, 2577)
Link: https://pubchem.ncbi.nlm.nih.gov/compound/2577
Set type: drug perturbation
Association: gene-drug perturbation associations by differential expression of gene following drug perturbation
Measurement: gene expression by RNA-seq

Increased expression (7):
- HSP90AB1 (heat shock protein 90 alpha family class B member 1)
- COPZ1 (coat protein complex I subunit zeta 1)
- ARHGEF39 (Rho guanine nucleotide exchange factor 39)
- CCNI (cyclin I)
- DTYMK (deoxythymidylate kinase)
- PSMB6 (proteasome 20S subunit beta 6)
- MNS1 (meiosis specific nuclear structural 1)

Decreased expression (7):
- RPL32 (ribosomal protein L32)
- CBFB (core-binding factor subunit beta)
- RPS20 (ribosomal protein S20)
- PCCB (propionyl-CoA carboxylase subunit beta)
- SVIP (small VCP interacting protein)
- LMO4 (LIM domain only 4)
- NUDCD3 (NudC domain containing 3)
